Organism: Homo sapiens
Source: CM4AI KOLF21J CRISPRi Gene Perturbation Atlas, Harmonizome

Up-regulated genes (186):
ABHD1, ADGB, ALG10B, ANGPTL4, ANGPTL5, ANKRD33, APOBEC3G, APOBEC3H, AQP3, ATRAID, B3GALT2, B3GNT5, BAAT, BMP3, BPIFC, BTNL9, C17orf113, C1orf87, CAMK2A, CAMP, CCDC194, CCL19, CD163, CD300LF, CD68,
CD8B, CDC42EP1, CENPB, CIMIP6, CLCNKB, CLEC18B, CLEC9A, CNGA1, CNTN5, COL19A1, COXFA4L2, CPB1, CTSS, CXCR5, CYP2E1, DBH, DHH, DRC4, DUSP16, EHD3, EPO, EREG, FAM216B, FAT1, FMR1NB,
GALR3, GATA2, GCSAM, GFI1B, GJB5, GPAT4, GSTM5, GTF2I, GUCY2F, H2BK1, H2BW2, HBA2, HDGFL2, HELT, HMGCLL1, HRH1, ICAM2, IFITM10, IFITM2, IFNE, IGFBP7, IL17A, IL23R, IL40, IQUB,
IRF8, ISM2, IZUMO3, KCNA6, KCNE4, KCNJ4, KCNK4, KCNK9, KCNS1, KLHL31, LAMP3, LMOD2, LOC122526780, LOX, LPAR2, LPAR5, LRTM3, LTBP2, MAGEB17, MAMLD1, MC1R, MLANA, MS4A4E, MUC5B, MYO1E,
NARF, NBPF8, NDUFS8, NEU4, NEURL2, NEUROD4, NF2, NKAPL, NOTCH2NLR, NPAP1, NPIPA3, NR1I3, NSMCE1, NTMT1, NUTM2D, NYX, OR13G1, OR52I2, OR52N4, OR56B2, PACSIN1, PAX3, PAX7, PCDHGB5, PDC,
PDCD1, PLAAT4, PLCZ1, PLEKHD1, PLET1, PNPT1, PRAP1, PRM1, PROC, PRSS33, PTH, PXT1, RALGPS2, RASGRF1, RBM33, RP1, SERPINA11, SH2D1A, SIGLECL1, SIRPB2, SLC28A2, SLITRK3, SMCO4, SMIM10L1, SPINT3,
SPINT4, SPNS3, SPTA1, STX16, SULT1A3, TAF15, TANK, TAX1BP1, TBX1, TBX5, TEX101, TH, TICAM1, TMEM176A, TMEM176B, TMEM179, TMEM272, TNFRSF6B, TNNI1, TOMM20L, TP53INP2, TRAF4, TSC22D4, TTC34, UBE2U,
UCP1, UGT2B7, UTP4, VCX3B, WDR87, WNT11, ZBTB7A, ZFP92, ZNF208, ZNF460, ZNF843

Silenced gene: RUNDC1
